Organism: Homo sapiens
Source: Harmonizome dataset LINCS L1000 CMAP CRISPR Knockout Consensus Signatures
Set type: gene perturbation
Association: gene-gene associations by differential expression of gene A following perturbation of gene B
Measurement: gene expression by L1000 assay

Increased expression (249):
GAPDH, MT1M, MYBPC1, DLK1, CHEK2, RBM34, PROM1, MT1F, KRT19, PENK, MAGEA3, SLC24A3, ELF5, S100P, SLC38A1, SCRG1, SPOCK1, ODC1, CD9, TSPYL5, HSPA1A, STC2, ACTA1, TNNC1, MAP7,
COQ8A, CHI3L2, CRYAB, SLC26A2, NPR3, SYNM, MT1X, GPX3, GPX7, MT1G, MAGEA12, DNAJA3, CXCL5, DKK1, BTF3P11, MAPKAPK3, CLIC3, GALNT1, BMP2, TPD52L1, MYOZ2, GABRP, TIMM22, CYBA, POU4F1,
MYL2, ACAA1, HOXC10, EIF5A, CNOT4, MT1E, TNNT1, CIAO3, DES, XPNPEP1, H2BC5, UGT2B28, VAMP8, ADIRF, SOD2, CSRP3, TNFRSF21, SIK1, RAB29, FXYD3, NOP53, MYOT, MYL1, EFNA1, STAP2,
JUNB, MGP, HOXC6, MN1, DNAJC6, COL4A3, DHRS2, EEF1A2, CCL20, PLCB1, CAPN6, SERPINA3, EN1, OSR2, SLN, EPCAM, CDH3, CYFIP1, KLHL41, PPP1R3C, ID1, BMP6, PLA2G2A, FABP1, NCOA1,
TMEM100, COL2A1, PKP1, WIF1, CKM, CLDN7, ASCL1, NRCAM, TXNIP, EIF2S3, SELENOW, H1-0, TNFAIP3, USO1, CPS1, ISG20, AQP3, USP7, HMGCS2, PLA2G4C, SOX10, YIF1A, DRAM1, GNG4, PMEPA1,
GNPTAB, APOB, MYH2, COCH, OBSL1, ERP44, ART3, TMSB15A, PITX2, CEMIP, KANK1, TNNC2, VCAM1, FHL1, BAALC, KCNK3, PAH, ASS1, SH3YL1, SMPX, CDR2, H1-2, SHQ1, SYNPO2L, RAG1,
CALB1, ADD3, GRWD1, EHHADH, SFRP1, DCX, ARG2, TTN, LUM, RGS13, FERMT1, DNAJB1, PAPPA, CDH13, COPE, PITX3, ABAT, SLC35A3, KRT13, ZFP36L2, INHBE, BMP7, ATRAID, PDLIM5, STAMBP,
ANGPT1, RYR1, FCN3, INPP4B, CKMT2, SLC2A5, LIMS1, NR1H3, MYCN, ID3, GUCY2C, MSMB, UPK1A, OFD1, CSGALNACT1, TRIM14, PPM1H, MSLN, TSPAN7, PUDP, RPL29, DLX2, RELB, TNNI1, KRT23,
MGMT, TP53I3, IGFBP2, ZHX2, FABP6, RUNX1, NUPR1, ORC1, DRG1, RNF103, CARMIL1, RRAS2, CD34, IKBKE, ECM1, MT1HL1, TCIM, MMP7, TRH, COX6A2, APOC3, ZIC1, RDH14, PDE4B, EIF3H,
TSPO, TPM3, HOMER1, TNNI2, PRR16, CHMP2A, ERVMER34-1, F5, IL33R, LDHB, EMP2, ROBO1, NEUROD1, SLC12A1, STON1, RTN2, MTIF2, PLA2G4A, TRMT61B, WASF1, TAC1, GINS1, PRKD3, AMIGO2

Decreased expression (248):
PLXNC1, FGL2, MARCKS, CXCL10, ZFP36L1, S100A9, CXCL14, CXCL9, IL2RB, MNDA, PAK1, HOXB2, FCGR2A, DEGS1, SPRY1, FCGR2B, TUBB2A, ITGAM, TXN, NELL1, S100A8, CX3CR1, GIMAP4, SAMSN1, SLAMF7,
IFI44L, LCN2, RUNX3, PLEK, HCP5, ALOX5AP, SELENOP, LST1, CD86, CYTIP, KRT1, CASP1, SNX11, FCGR3B, CLEC7A, CBX1, CCR7, REC8, RNASE1, MARCKSL1, SPON1, IDO1, LCP2, RNASE6, LSM5,
COL4A5, C5AR1, CD200, MDFIC, MLPH, CCL4, GBP1, CLEC2B, FSTL1, KRT2, A2M, SKAP1, IVNS1ABP, JCHAIN, SCGB1D2, CLC, NELL2, SPON2, FCER1G, CLEC4A, CD40, GZMA, GALNT6, ATG3, TADA2A,
HOXB6, EVI2A, CYBB, RTN3, CD2, DPYD, NCK1, PDZK1IP1, GPR65, TRIB2, CD48, SEMA4D, INHBB, RCBTB2, PER3, AIF1, RCAN2, PLK2, NVL, CD8A, THY1, STUB1, NID1, HSPA6, PLS3,
SELENBP1, CCL13, COL5A2, MAFB, SCGB2A2, CD300A, RARRES2, ENPP2, IL7R, CXCL11, CCR5, MS4A6A, PRKAR2B, NCF2, CCR1, RGS1, DOCK10, CD93, MXRA5, JPT1, FASN, ENO2, KCTD12, SEPTIN10, GPR171,
CD36, PLBD1, S100A7, IFI44, YWHAH, COL6A1, KLRK1, P2RY13, CASP10, ACSL1, CXADR, HLA-DQA1, PRF1, MTA1, FPR3, COLEC12, FCGBP, ANXA1, DMXL2, CLNS1A, COL18A1, GZMK, CD53, PLAAT4, TNC,
ASAP1, IGSF6, ENTPD1, CST7, PLAU, LORICRIN, DHRS9, SEC14L1, IL2RG, EGLN3, WLS, ADGRF5, MMP12, P4HTM, TYMP, HLA-DPA1, CDH11, MCOLN1, PTCH1, MSN, LY75, PTPRN2, FCN1, IFIT1, CALD1,
CD14, CPVL, EPB41L3, FGR, LCP1, CTSG, PCOLCE, HOXB7, IL10RA, TLR1, PGGHG, RXRA, TRIP6, COL6A2, KIF21B, CDC42BPB, TOX3, SLAMF1, CD99, GASK1B, SASH3, CD84, CCR2, GPR183, LSP1,
CD209, CADPS2, HLA-DRB1, KPNB1, KLK7, GIMAP5, LASP1, RTN1, PI3, LAPTM4B, HLTF, ALDH2, AURKB, SNX7, C1QB, TBC1D9, LEF1, AKR7A3, PLXDC1, SLC39A8, GSTA4, LILRB2, ACTN4, FPR1, C1QA,
S1PR1, IGHMBP2, SPINK5, CA2, CXCR4, EFEMP2, FZD2, APOBEC3G, TYROBP, IRF8, ATXN1, PNMA1, LAMC1, PILRA, AOAH, BATF3, TCN1, CDC42EP4, ID4, PRG2, GOLM1, ELOVL5, ARID1A

Gene set: TSC2
tuberous sclerosis 2. Mutations in this gene lead to tuberous sclerosis complex. Its gene product is believed to be a tumor suppressor and is able to stimulate specific GTPases. The protein associates with hamartin in a cytosolic complex, possibly acting as a chaperone for hamartin. Alternative splicing results in multiple transcript variants encoding different isoforms. [provided by RefSeq, Jul 2008] (NCBI Entrez Gene Database, 7249)
Link: https://ncbi.nlm.nih.gov/gene/7249
